# CPC013 VCAP 6H-prestw-550-10.0

Organism: Homo sapiens
Source: Enrichr library LINCS L1000 Chem Pert
Set type: genes differentially expressed after treatment with a drug or compound
Resource: https://clue.io/

Up-regulated or higher (66):
CENPC, ATP1B2, ARRB2, ATP5MJ, CALY, BSPRY, APEH, AAGAB, PHGDH, SMC1A, DICER1, TMCO1, CLN3, HSP90B1, P4HTM, CANT1, CBX3, DNAH3, ESR1, HSPH1, MELK, KANSL1L, TMEM258, AP3S2, ABCA1,
NREP, AKAP8L, RPAP1, POLD4, DTL, F13B, ARHGAP15, GARRE1, EML3, SYNGR3, ERLIN1, PTK2B, EP300, BTN3A3, ANKRD12, CEP97, APOC1, ERGIC3, PKP3, CCR3, TP53, ALDOB, GTF2E2, C5, CDKN2A,
APOE, LYRM1, IGHM, ARHGDIA, HEMK1, FOXC2, DCAF17, ARHGAP35, CCR9, CD81, KLHL21, GSN, CYLD, CACNA1I, ZNF586, DYNC1LI1

Down-regulated or lower (37):
KLHL22, CCNC, DTNB, ALDH9A1, CD163, ABCE1, KCNA10, ITPKC, OPRM1, NRCAM, ARHGAP35, L1CAM, IL1R1, SPAG7, OXA1L, SHTN1, BIRC3, SLC26A1, ADSL, IGFBP1, L1TD1, ATP8B2, CD24, TMT1A, CDKN2D,
PLCB3, NPM3, NRG1, CDC14B, RREB1, NUS1P3, RECK, ALDOA, DLEC1, LAMB4, CLEC1B, MAPKAPK2
